LJP005 SKBR3 24H-foretinib-3.33
Homo sapiens, Enrichr library LINCS L1000 Chem Pert

Set type: genes differentially expressed after treatment with a drug or compound
Resource: https://clue.io/

Up-regulated or higher (26):
- CXCL12 (C-X-C motif chemokine ligand 12)
- ESR1 (estrogen receptor 1)
- CCND2 (cyclin D2)
- GAS1 (growth arrest specific 1)
- RPS4Y1 (ribosomal protein S4 Y-linked 1)
- PLLP (plasmolipin)
- APOD (apolipoprotein D)
- RARRES2 (retinoic acid receptor responder 2)
- PIK3R1 (phosphoinositide-3-kinase regulatory subunit 1)
- NDRG2 (NDRG family member 2)
- MAMLD1 (mastermind like domain containing 1)
- CPE (carboxypeptidase E)
- ELF5 (E74 like ETS transcription factor 5)
- TTC3 (tetratricopeptide repeat domain 3)
- TSPAN6 (tetraspanin 6)
- KIAA0753 (KIAA0753)
- CIAPIN1 (cytokine induced apoptosis inhibitor 1)
- TFF1 (trefoil factor 1)
- GALNT7 (polypeptide N-acetylgalactosaminyltransferase 7)
- KCNMA1 (potassium calcium-activated channel subfamily M alpha 1)
- CTSK (cathepsin K)
- ACKR3 (atypical chemokine receptor 3)
- PEG3 (paternally expressed 3)
- ALDOC (aldolase, fructose-bisphosphate C)
- MYO5C (myosin VC)
- CSTA (cystatin A)

Down-regulated or lower (43):
- ACTG2 (actin gamma 2, smooth muscle)
- ADM (adrenomedullin)
- ALOX5 (arachidonate 5-lipoxygenase)
- ATF3 (activating transcription factor 3)
- CASP10 (caspase 10)
- CCL2 (C-C motif chemokine ligand 2)
- COL1A2 (collagen type I alpha 2 chain)
- CTSZ (cathepsin Z)
- CXCL8 (C-X-C motif chemokine ligand 8)
- DEPP1 (DEPP autophagy regulator 1)
- EDN1 (endothelin 1)
- EGR1 (early growth response 1)
- F2RL1 (F2R like trypsin receptor 1)
- FXYD5 (FXYD domain containing ion transport regulator 5)
- FZD7 (frizzled class receptor 7)
- GCLM (glutamate-cysteine ligase modifier subunit)
- GPR37 (G protein-coupled receptor 37)
- GPRC5A (G protein-coupled receptor class C group 5 member A)
- INPP4B (inositol polyphosphate-4-phosphatase type II B)
- ITGA4 (integrin subunit alpha 4)
- JUN (Jun proto-oncogene, AP-1 transcription factor subunit)
- KLF6 (KLF transcription factor 6)
- KLK5 (kallikrein related peptidase 5)
- LIMS1 (LIM zinc finger domain containing 1)
- LRRC17 (leucine rich repeat containing 17)
- MARCKS (myristoylated alanine rich protein kinase C substrate)
- NEFL (neurofilament light chain)
- NEFM (neurofilament medium chain)
- NNMT (nicotinamide N-methyltransferase)
- NTRK2 (neurotrophic receptor tyrosine kinase 2)
- NUSAP1 (nucleolar and spindle associated protein 1)
- PSENEN (presenilin enhancer, gamma-secretase subunit)
- RGCC (regulator of cell cycle)
- RGS5 (regulator of G protein signaling 5)
- RHOB (ras homolog family member B)
- RNASE1 (ribonuclease A family member 1, pancreatic)
- RND3 (Rho family GTPase 3)
- SERPINE1 (serpin family E member 1)
- SPARCL1 (SPARC like 1)
- TLR4 (toll like receptor 4)
- TM4SF1 (transmembrane 4 L six family member 1)
- TUBB4B (tubulin beta 4B class IVb)
- VNN1 (vanin 1)
